Organism: Homo sapiens
Source: Enrichr library L1000 Kinase and GPCR Perturbations
Set type: genes differentially expressed after knockdown, knockout, mutation or overexpression of the named gene
Resource: https://clue.io/

Up-regulated or higher (300):
A4GNT ABHD18 ADAM22 ADAM5 ADAMTS20 ADCK2 ADCY10 ADCYAP1R1 AGAP2 AKAP5 AKIRIN2-AS1 ALOX15 ANKRD55 ANKS1B ARHGAP35 ARHGAP4 ARK2N ATF7IP ATP2B3 ATXN3 BCL2L11 BIRC3 BTC BTD BZW2
C2CD3 CACNA1B CADPS CALCR CAMP CAND1 CCDC30 CCL2 CD4 CDH20 CDH8 CDK13 CDK2 CDK5R1 CEP164 CEP295 CEP57 CHRNA10 CHRNB3 CHRNB4 CLCN4 CLSPN CNGB1 CNOT4 CNR2
CNTNAP3B COQ8B CREBBP CROCCP3 CTAGE1 CUL3 CYP2D6 CYRIB DBF4B DCAKD DCHS1 DCLK2 DDX27 DKFZP547G183 DLG2 DLGAP2 DLX4 DMRT1 DPY19L1P1 DRD2 DTNB DYM EDRF1 ELK4 ELOVL5
EPB41L4A-DT EPB41L5 EPHA5 EPS15L1 ERN1 EXOSC1 FAABTP FAM224A FASTKD4 FBXO4 FBXO42 FBXW10B FLJ20712 FLT4 GABRR1 GALR1 GARNL3 GATA2 GCK GCM2 GDAP2 GDNF GFOD3P GNAO1 GNGT1
GON4L GPR157 GPR45 GPX5 GRIP1 H3C7 HCN4 HEXA-AS1 HINFP HLA-DOA HLA-DRB6 HS6ST1 HYDIN ICE1 ICOS IFNA10 IFNA2 IFNW1 IGSF9B IL23A IL3RA IMPG2 ITGB8 KALRN KANSL2
KAT2A KCNA4 KCNE2 KCNH4 KCNJ5 KIAA0319 KIF25 KIF25-AS1 KLHL29 KLKB1 KMT2A KNL1 KPNA1 L3MBTL1 LAMA1 LATS1 LCOR LFNG LMTK2 LOC100130741 LOC100287590 LOC100505960 LOC100507164 LOC647070 LPAL2
LPAR2 LRRN2 MAGEB4 MAGOH2P MAMLD1 MAP3K10 MAP3K13 MAPK8IP1 MARK2 MAST1 MAU2 MGC2889 MLNR MMP1 MOCS3 MTRF1L NACA NAG18 NCAPH2 NEK1 NFRKB NFYA NMBR NOTCH1 NPHP1
NR2C2 NR2F6 NSDHL NUDT7 NUMA1 NUP160 NUP54 ONECUT1 OR1A2 OR2B6 OR2F2 OR2J2 OR7A10 OTUD4 OTUD7B PACC1 PANK4 PAPOLB PBX2 PCDH11X PCDHB1 PCDHB17P PCDHGA11 PDE6H PEX5
PEX5L PHKG2 PIDD1 PIK3C2G PLAAT2 PLEKHG3 PMCHL1 POGZ POU4F2 PPIAL4A PPP1CB PPP4R2 PRDM10 PREX2 PRIM2 PRO2012 PROZ PTMS PTTG2 PURG QSER1 QTMAN RAD51 RARG RASGRF1
RFX3 RFXAP RIMS2 RING1 RNF5 RNGTT RORB RPS14 RPS28 RPS2P45 RPS6KA6 RREB1 S1PR2 SCAND2P SCAPER SCUBE3 SDHD SENP3 SIGLEC6 SIK2 SKIL SLC4A5 SLC9A2 SLC9A3 SLCO1A2
SMNDC1 SNX13 SOCS1 SOX2 SPACA1 SPAM1 SPIN2A STOML2 SUGP1 SUMO3 SUOX SUPT7L TACR1 TAF6L TAS2R14 TAS2R16 TAS2R4 TAS2R7 TAS2R8 TAS2R9 TBC1D22B TEX12 THTPA TJAP1 TMEM94
TRD TRIP11 TRMT44 TUBB7P UBE3A UBR2 USP49 VN1R1 WASF1 WNK1 WRN ZBTB7A ZFR2 ZKSCAN8 ZNF135 ZNF157 ZNF208 ZNF235 ZNF334 ZNF609 ZNF695 ZNF749 ZNF771 ZNF780B ZZEF1

Down-regulated or lower (300):
AAGAB, ABCC8, ABCD4, ACAP2, ACOT13, ACOT8, ACTR1A, AFG3L2, AIRE, AKAP7, ALS2CL, ANXA2P1, ANXA2P3, ANXA7, AP1B1, AP3S2, APAF1, APBB1, APOO, ARFRP1, ARHGEF11, ARIH2, ARL3, ARMC8, ASIC4,
ATF3, ATF6, ATMIN, ATP10A, ATP2A2, ATP8B2, ATP9B, ATXN7L1, AVEN, B4GALT2, BICC1, BLMH, BLVRA, BMP1, BRCA2, BTRC, C14ORF56, CALM2, CAMK2G, CASR, CCDC33, CDADC1, CDK18, CDKN2A-AS1, CELSR2,
CEP112, CGGBP1, CHRNB1, CINP, CLTA, CMA1, CNDP2, COL16A1, COL1A1, COPZ1, COX11, CRYBG2, CRYGD, CSF2, DAP3, DDX19A, DDX54, DENND6B, DERL2, DEXI, DGCR11, DHRS12, DIABLO, DLD, DNAJB12,
DOCK9, DOLK, DPF3, DRC4, DUS2, DUS4L, DUSP13B, DUSP3, EEF1A1, EEF1E1, ENTPD2, EVC, EVPL, EXOSC2, EXOSC7, FBXL2, FBXL5, FBXL8, FBXO24, FEZ2, FGF23, FGF4, FIRRM, FLII, FLOT2,
FN1, FNDC8, FSHR, FUT6, FZD9, GABRR2, GFER, GIPC1, GJB3, GMEB1, GOSR1, GPR107, GPR37L1, GREB1L, GUCA1B, GYG1, H1-1, H2AC4, HABP4, HCRT, HLCS, HMOX2, HNF1B, HNRNPU, HSPA8,
HTR1D, IBA57, ICA1, IDH1, IGF1, IGF2-AS, IGHG1, IL1RN, INPP5J, ITSN1, KCNK7, KCTD2, KDM3B, KIF1C, KLF15, KLK15, KRT33A, KRT33B, KRT37, KRT8P12, KSR1, LDLR, LHX5, LIMD1, LOC100131532,
LOC100131825, LOXL2, LRRC75B, LRRC8E, LYRM9, MAGEL2, MAP4, MAPKAP1, MBD3, MCPH1, MED4, MED8, MKLN1, MMP19, MRPL48, MTMR8, MVP, NAGLU, NDRG3, NDUFAF3, NECTIN1, NGRN, NLE1, NME1, NPHS1,
NUDT13, NUP214, OR1F2P, OR6A2, OR7A17, OR7E36P, OXCT2, OXT, PAPPA2, PARD6B, PARP1, PCDHA3, PCGF2, PFKFB4, PFN1, PHB1, PHF7, PHLDB1, PHYHIP, PICALM, PINK1, PKP3, PLA2G2E, POLDIP2, POLR2A,
PPDPF, PPM1F, PRKACG, PRKAG1, PRKAR2A, PRKN, PRKRA, PRM1, PSMD9, PSMG2, PTPA, PVR, QTGAL, RAB11FIP5, RCC1L, RINT1, RIPOR1, ROBO4, ROM1, ROR1, ROR2, RP2, RPL13A, RPS2, RPS24,
RPS4Y1, RRP1B, SAMD4A, SCN5A, SDC1, SGPL1, SIGLEC8, SKIC8, SLC13A4, SLC35C1, SLC35D2, SLC35F6, SLC37A1, SLC39A1, SLC49A3, SLC5A5, SLC6A11, SLC6A5, SLC8B1, SMG6, SMYD5, SNU13, SPTLC1, SQSTM1, SSNA1,
SSTR5, STOML1, STX2, STXBP2, SYDE1, TBL3, TEX28, TFG, TGFBR1, TIAM2, TIMP1, TJP2, TLE6, TMC7, TMEM242, TMEM243, TNFAIP1, TNK2, TNS4, TNXB, TOM1, TPGS2, TRAFD1, TRAK1, TRAM2,
TRAPPC8, TRMO, TRPC1, TSR2, TSR3, TUBA1A, TYMS, TYRO3, UBE2Z, UGGT2, URM1, UROS, VAT1, VAX2, VPS33B, WDR1, WDR77, WNT1, WNT16, XPA, XPNPEP1, ZBTB7B, ZDHHC3, ZHX3, ZNF484

Set: PRKACA knockdown 96h HEPG2
